K562 COSTUNOLIDE 100NM 24H
Homo sapiens, Enrichr library Sciplex Drug Perturbation Signatures 2025

Set type: genes differentially expressed after treatment with a drug or compound
Resource: https://jaspar.elixir.no/

Up-regulated or higher (498):
ABHD3, ABL1, ABO, ACOX1, ACTR3, ACVR1, ADAM17, ADD1, AFF1, AFG2A, AHNAK, AIRIM, AKAP12, ANAPC10, ANGPT1, ANLN, ANXA11, AP4E1, ARFGEF1, ARGLU1, ARHGAP11B, ARHGAP21, ARHGAP24, ARHGAP6, ARHGEF12,
ARID4B, ARL8B, ASH1L, ASH2L, ASPM, ATAD2, ATF6, ATG5, ATM, ATP11B, ATP2B1, ATP5F1C, ATP5PO, ATP6V0A1, ATP6V0D1, ATP6V1C1, BAZ1B, BCR, BIRC6, BRD10, BRIP1, CALN1, CALR, CAND1, CANX,
CARHSP1, CBFA2T2, CCDC88A, CCNT1, CD84, CDC37, CDK13, CDK8, CENPF, CERS6, CFH, CHD4, CLASRP, CLCN3, CLIC1, CLNS1A, CLOCK, CMC4, CMSS1, CNST, COG4, COX4I1, COX6A1, COX7A2, COX8A,
CPSF4, CPSF6, CSDE1, CSNK1G2, CTPS2, CWC27, DAND5, DCAKD, DCUN1D5, DDOST, DGCR2, DGCR8, DGKH, DHCR7, DIAPH1, DIAPH3, DIPK1A, DIS3L2, DLG5, DNAJB14, DNAJC1, DNM2, DOCK9, DST, EEF2,
EIF2AK1, ELAPOR2, ELAVL1, ELL, ELL2, EMC3, EMSY, EP300, EPHB4, ERBIN, ESYT1, ETFA, EXOC6, EXPH5, EYA3, F11R, FAM120A, FAM135A, FAM222B, FANCC, FAT1, FBXL12, FBXO11, FBXO28, FBXW7,
FGGY, FLNA, FLOT1, FMNL3, FN1, FNBP1, FTH1, FTL, FXYD5, FYN, GAB2, GABRG3, GALNT10, GALNT15, GANAB, GATAD2A, GATAD2B, GDNF, GDPD1, GFOD1, GFPT1, GNB1, GNE, GON4L, GP6,
GPCPD1, GRB2, GSE1, H3-3B, H4C3, HACD3, HBE1, HCFC1, HDAC3, HEATR1, HECTD4, HIC2, HNRNPK, HOOK3, HS2ST1, HS3ST3A1, HSP90AB1, HYOU1, IARS1, IBTK, IGF2R, IKZF1, ILF3, IP6K1, IQGAP2,
ITCH, ITGA2B, ITPR1, ITSN2, JAK1, KAZN, KDELR1, KDM2A, KDM2B, KDM3A, KIAA1958, KIDINS220, KLHL8, KMT2A, KRIT1, KTN1, LAPTM5, LARP4B, LARS1, LBR, LDHA, LDHB, LIN28B, LIN54, LNPEP,
LRCH3, LRPPRC, LSR, LTAP1, LYN, MAN1A1, MAP3K5, MAP4K3, MAP7, MARK3, MBNL1, MBOAT2, MBTPS1, METAP1D, METAP2, MFAP1, MFSD2B, MICAL2, MIMS1, MKNK2, MMS22L, MOB1B, MORC3, MORF4L1, MPHOSPH10,
MRPS18A, MRPS35, MSH2, MSMO1, MTA3, MTDH, MTF2, MTHFD1L, MYADM, MYO1D, NDC1, NDUFAF6, NDUFS5, NDUFV3, NEMP1, NFATC3, NFE2L2, NRIP1, NUCB1, NUDCD3, NUMA1, NUP133, NUP205, NUP214, OGFOD1,
OLA1, OR8A1, ORAI2, ORC4, OSBPL8, OTUD7B, OXR1, P4HB, PABPC1, PARD3B, PCDH9, PCM1, PCMT1, PDE3B, PDE7A, PDIA4, PDLIM5, PDPR, PEAK1, PEX14, PGK1, PHACTR2, PHACTR4, PHF12, PHF13,
PHF19, PHIP, PHTF2, PKP4, PLD3, PLEC, PLEKHA5, POLE2, POLR1A, POLR1D, POTEF, PPIB, PPP1R12A, PPP1R12B, PPP1R9B, PPP2R5C, PPP3CA, PPP4R1, PPP4R2, PRDX5, PRP4K, PRPF40A, PRR12, PRRC2B, PRRC2C,
PTP4A2, PTPN4, PUM3, R3HDM1, RAB18, RAB28, RAB31, RAB3GAP1, RABGAP1L, RANBP9, RBBP6, RBBP7, RBM28, RC3H2, REPS1, RERE, REST, RFWD3, RHAG, RHD, RNF115, RNF138, RNF169, ROCK2, RORA,
RPL12, RPL13A, RPL7, RPL7L1, RPLP0, RPLP1, RPRD2, RPS15, RPS20, RPS23, RPS27, RPS3, RPS4X, RPS5, RPS6KA3, RPS9, RTF1, RTF2, RUBCN, SACK1A, SATB2, SCAF11, SCAMP3, SCAP, SCCPDH,
SCD, SCG3, SEC16A, SEC24A, SEC63, SELENOI, SENP6, SEPTIN6, SESN1, SETD2, SFXN1, SH3BGRL3, SIK3, SIRT2, SKA2, SLC19A1, SLC20A1, SLC27A2, SLC29A1, SLC35B3, SLC38A2, SLC7A5, SLCO2B1, SLIT2, SMARCA4,
SMARCC1, SMARCC2, SMC4, SMC6, SMG5, SMURF2, SNRPB, SNX6, SORT1, SPC25, SPPL2B, SPRED1, SPTBN1, SRGN, SRPK1, SRRM1, SRRM2, SSBP2, SSR2, ST7L, STARD9, STIL, STK24, STXBP5, SUSD1,
SWI5, TACC3, TAGLN2, TAOK3, TARS2, TBC1D4, TCERG1, TEAD4, TERF2IP, TET2, TFCP2, TFDP2, THRB, TIMP1, TKT, TM9SF2, TMC6, TMCO1, TMEM117, TMEM230, TMEM245, TMEM41A, TMEM41B, TMEM63A, TMX1,
TNFRSF1B, TNPO3, TNRC6B, TOMM20, TOP1, TOX4, TPI1, TPR, TPST2, TRA2A, TRAPPC8, TRIM14, TRIP12, TSC22D4, TTC27, TTF2, TUBGCP4, TUG1, TUSC3, U2SURP, UBC, UBE2D3, UBE2K, UBE2L3, UBE2M,
UBE3A, UBE3C, UBN1, UBP1, UBR3, UFD1, UNC13D, URB2, USP20, USP33, USP37, USP4, USP49, VPS13C, VPS45, VPS72, VWA8, VWDE, WASF1, WDHD1, WDR33, WNK4, WNT5B, WWP1, XPO1,
XPO5, XPO6, YIPF2, YIPF5, YPEL1, ZBTB35, ZBTB7A, ZC3HAV1, ZCCHC8, ZDHHC14, ZEB2, ZFC3H1, ZFPM2, ZFYVE28, ZGRF1, ZMIZ1, ZMYND8, ZNF3, ZNF496, ZNF638, ZNF644, ZNF846, ZYG11A

Down-regulated or lower (497):
PTPRA VDAC2 VIM ZNF397 MACC1 SCN9A HERC2 NAP1L1 IGF2BP3 KMT2E TMEM87B HNRNPF BAZ1A CCDC91 KIAA0319L GLRX3 ESRRA PIK3CB ZNRF3 TMEM87A TNPO2 KIF2A PSMD14 PUM1 ZNF785
CPED1 ACSL3 HLCS SETX DCTN4 KIF20B PSPC1 NPAT UBE2O EIF4A1 FGF13 ARID1B MBD4 MAVS RAB1A HP1BP3 AAK1 SACK1D MSI2 WDR62 FAF2 ERI3 MARCHF6 SPATS2 SGMS1
STRN3 TOPBP1 AVL9 GTF2F2 NUBPL SEL1L3 ARFGEF2 LONP2 NCOA3 TYW1 GAPDH MPZL1 GHITM VPS13B HNRNPU TLK1 MIB1 ACAP2 RAD23B FAF1 FERMT3 LIMS1 GOLGA2 PUM2 SPTLC2
EEA1 CSTPP1 EIF4G3 CMIP CDR2 AIG1 NAV1 RNF168 CDC14A WARS1 RPSA NLK SF3A3 DENND4A TFR2 RHEB RPS29 MKLN1 TAF1 MTOR THRAP3 AK1 CUL3 SIPA1L3 SLC2A3
SLC35F5 HDAC1 GOLT1A PSME3IP1 SCAF4 GTF3C2 TOM1L1 PANK3 HEATR5B BAZ2B NPLOC4 ZNF430 FAM171A1 SPIDR CCNC HIBADH PFKP PARD3 TCF12 PTGES2 SPATS2L FBXO42 TSLIG1 USP48 NCOA7
MCM4 KIFC3 SMYD3 SLC16A1 RCC1L RHBDD2 ZNF274 HSPB1 PRPF38B RAB10 NSD3 ANK3 DAPK1 KIF13A SMPD4 NCKAP1 LRP8 RPS16 ECHDC1 H3C4 CTBP2 HSPD1 IPMK BFAR CUL4A
RCC1 URB1 HDAC8 DCAF10 SLC38A1 PLCL1 GOLPH3 AGAP1 MYO3B DYNC1H1 CHST11 MTX2 TAPBP WNK1 EIF2S3 HSP90AA1 TFRC SBF2 PUS7 ANKS3 DCAF6 PTK2 UPF3A CNTNAP2 PDS5A
PPARD LAPTM4B USP8 CLTCL1 TIAM2 PITPNA TRPM7 PLIN3 ANTXR2 NF2 RPL14 ARFIP1 ZC3H8 AGFG1 OSBPL6 RAB3GAP2 ARL15 BRD4 FKBP5 TENM1 PDCD10 MAP3K2 ZNF800 SIL1 STYXL1
ZMPSTE24 BMPR2 PRKCB WWC2 CATSPERB CSNK1D BTBD9 SLC39A6 SLC25A16 CBX5 ARL6IP6 RHOA TMEM120B TRIM24 KIF15 KRT18 SMCHD1 SSBP3 TRIM33 PHTF1 DNAJC11 POT1 WDFY1 LRBA FDFT1
NPRL3 PRKAA1 BPTF NIPBL METTL8 ZBTB5 SOAT1 ZNF562 PPP2CB DDX39B PHF20 NEBL YES1 TRMT2B ARID3A VPS13A PRTFDC1 ACSL4 FOXK2 IPO7 TRIM25 RPL3 WASL DDI2 TOP3A
CDC27 RTN4 ANKS1A CFAP299 POLA1 NEDD4L VCL MGA NETO2 APLP2 KIF5B CHD8 RPS6 KRT8 UBE4B ST6GAL1 NFAT5 ESF1 MTFR1 TTI1 CSE1L NUP153 LPIN2 DMD CORO1B
ASAP1 HNRNPDL ARB2A EIF3A ARID2 KAT2B DHX15 HBG2 ACBD6 SERPINA2 ABHD18 ATG7 SNX9 CD2AP EVL TAF2 ZC3H7A RAB27A SCMH1 FBXL17 RNASE3 TRIM37 GAD1 PPP1R13L MVD
TENT2 HNRNPA3 HECTD1 FBXL5 EPRS1 ECPAS WDPCP MCM9 RPL19 NACA RABEP2 MLLT10 UCHL5 UBXN2A TCF25 CBFA2T3 DBT PXDN PLCB1 KDM4C SND1 DDX56 ELOVL6 RAB11FIP1 THADA
SERINC1 SPG11 NSRP1 SLC25A21 MCPH1 ADCY7 MTMR14 STK40 SLC6A6 P2RX1 PKIB ANK1 TMEM64 ALDH1A2 PFKFB3 MAP4 GAN KDM1A EZH2 SSH1 SUGP2 SOD2 PPRC1 SAMD1 RYBP
UIMC1 ARF1 MLEC EXOC5 ABHD5 GNGT1 PPP1R21 ABCC5 GCLM MIA3 MTREX SEC31A KLC1 H2AZ2 TCP1 WDR7 TBC1D8 RFX2 FBXL2 NUFIP2 OGA PRKAR2A LYSMD3 ZNF277 RIPOR3
VAC14 GALNT1 TMEM181 ERCC8 ZFAND3 RBMX TNIK DTNBP1 EIF5B BCOR FBXL13 EXOSC1 CCDC57 TM9SF3 NR3C1 PKN2 PHKB BID TIMM17A MCF2L2 PRELID2 DIP2B DDX17 USP47 MRE11
RARS1 TUBD1 SDF4 TCEA1 NUP98 H4C8 SELENOF NCAM2 CORO1C GNL2 ZC3HC1 PRKX PLEKHH2 UBE2J2 KHSRP RCL1 BCAS3 HPCAL1 LARGE1 FHIT KHDRBS1 PPP6R3 WWOX NFATC2IP SETD5
MAML2 LRRC8B SFPQ RNASE12 IGF1R ATP2A3 SNX14 RHOBTB3 DYRK1A FANCD2 MED13 NIPA1 NOP58 ETNK1 DGKD MTHFR EIF2B3 AGO3 ARAP1 KRT19 PTPN2 HIBCH MAPKBP1 VPS13D TGFBR3
ACACA PES1 HDLBP NSMCE2 CCNY CDCP1 TPX2 KDM4B KLHL22 USP14 MARCHF3 TMEM248 LSM14A PLIN4 ACTN4 NDUFAF2 GOT2 TASOR2 ZRANB3 RCOR1 PFKL MBD5 SERINC5 KAT6B SCARB1
ZNF789 MRPL13 SNX29 BRAF MAST2 SUPT3H SLC2A1 BLTP3A TNKS TEX10 DNPEP CNNM2 BTBD7 FTO CSNK2A2 SCFD2 EPB41 KNL1 NR6A1 ITFG1 GBE1 C1QBP
